# BD-50-HU68_0.1uM

Organism: Homo sapiens
Source: Harmonizome dataset NIBR DRUG-seq U2OS MoA Box Gene Expression Profiles
Set type: drug perturbation
Association: gene-drug perturbation associations by differential expression of gene following drug perturbation
Measurement: gene expression by RNA-seq

Dose=0.1uM, Meclizine, PCYT2 inhibitor targeting NR1I3, PCYT2 (Novartis, 4034)

Increased expression (24):
TNNT1, RPS28, SNRPB, UBD, POLR2E, SNU13, EIF5AL1, GNG5, COX8A, MYL2, FAM50A, GPRIN3, RHOG, IMPDH2, CDC20, RPL37A, NINJ1, UBL7, PPDPF, NDUFA9, AAK1, SELENON, NGFR, PHB2

Decreased expression (76):
PGK1, VIM, KLHDC2, NCK2, LSM1, COMMD3-BMI1, REXO2, SS18L1, SMG1, DUSP11, RPS4X, DUT, EID1, BEX4, YBX1, BIRC5, TXNL4A, TPT1, GTF2B, MAGEA4, MATR3, GNAS, EIF1, CDK2AP1, NPHP4,
ADIPOR1, EXD3, PRAME, EI24, YBX3, EXT2, RPL5, RPS8, FBXO21, RPS12, RPE, CNOT8, OGFRL1, ATRX, PCLAF, DENND5A, RPL23, TSPYL1, RHOA, EEF1A1, RPL11, NEDD4, ATP5F1B, RPL22, ASDURF,
RRM2, ATP6V1D, NENF, TUBB6, STMN1, RDH14, COX5A, ALG8, SPAG9, PABPC4, PCNP, HNRNPH2, RPL4, BEST1, RPL15, CD46, COA6, TUBA1A, LDHB, MRPS10, CSRNP2, SPCS3, MAGEA3, CNEP1R1, ACOT13,
MORF4L2

Link: https://pubchem.ncbi.nlm.nih.gov/compound/4034
